LJP006 MCF7 24H-AT-7519-3.33
Homo sapiens, Enrichr library LINCS L1000 Chem Pert

Set type: genes differentially expressed after treatment with a drug or compound
Resource: https://clue.io/

Up-regulated or higher (109):
ADD3, AGPAT1, AK4, AKAP12, ALDH1A3, ALDH5A1, ALDOC, AMFR, ANKRD36B, ANXA1, ASPH, ATP5F1D, AXL, BACE2, BAG6, BCHE, C1orf54, CALD1, CAPG, CCL20, CCN1, CCN2, CD74, CFB, CFI,
CLEC2B, COX7B, CRTAP, CSRP2, CSTA, DKK3, ECM1, EGFL6, EGR1, EIF5A, ENOSF1, EPHX1, EREG, ERP29, FAM149A, FAM162A, FOLR1, FOS, FOSB, FST, GPM6A, GPNMB, GPX1, GSTP1, GUK1,
H1-2, HLA-B, HLA-C, HLA-DQA1, HLA-F, ID4, IGFBP2, IGFBP7, KCNMA1, LDHB, LIMCH1, LYN, MAOA, MSN, MXRA7, NDUFA1, NMU, NUPR1, PHGDH, PLAT, PLS3, PPFIBP1, PRAME, PRKACB, PRSS21,
PSMB8, PSMB9, PSPH, PTGS1, PTN, PTPRD, RAC2, RGS5, RNASET2, RNF130, SAT1, SCNN1A, SERPINF1, SPARC, SSR4, STC1, SULT1A1, TBC1D9B, TCF4, TCFL5, TFPI2, TGFA, TNFSF10, TSPAN1, TSPAN7,
TXNIP, UCHL1, UQCR11, UQCRQ, VNN1, WLS, ZBED2, ZBTB18, ZDHHC11

Down-regulated or lower (58):
AURKA CYP1B1 PDCD10 KRT23 ADNP CEBPB H2AX GREB1 MELK DKK1 TFF1 MREG USP1 TXLNA DNAJB1 USP7 NPY1R ADO GSPT2 GCH1 TMX4 SOX4 MYBL1 ATP1B1 POLE2
DNAJA1 HSPH1 XBP1 TAB2 PCM1 RAE1 ZNF217 HSPA8 LTF CCND1 ATMIN NEDD9 CCNB2 DLK1 USP22 GATA3 TFAP2C CSTF1 SUV39H1 IST1 ZFP36L2 NOL11 TIMM9 GLOD4 RNPS1
BAG3 TSPYL5 PCNA TMEM97 NRIP1 HSPA1A VGLL4 UBE2C
